IL4-HS578T
Homo sapiens, Enrichr library LINCS L1000 Ligand Perturbations

Set type: genes differentially expressed after treatment with a ligand
Resource: https://clue.io/

Up-regulated or higher (149):
ARFGAP3, FN1, PRR16, SLC30A1, CDKN1A, GZMB, NUP98, PCP4, NEBL, NOTCH2NLA, LUZP1, RPL37A, SIDT2, RHOBTB3, PDCD4, AMACR, CCDC86, TGM2, LDHA, CD59, S100A10, RSL1D1, CCL18, FKBP11, TPD52L2,
DDB2, MUC1, RPS26, MGP, ZIC1, LDHB, GAREM1, IGHM, S100A11, EIF5A, AKR1C2, EMP3, MAB21L2, CHPT1, XYLT1, SLPI, E2F2, CORO2B, MAPKAPK3, FBLN1, SERPINA3, SFTPD, ADRB2, SLC1A1, CADM1,
UGDH, SHC1, SFTPC, PRKAR2A, ZW10, SRC, TNPO1, STC2, FOLR1, IFITM2, FHL1, IGFBP1, HK1, NOTCH2, MICALL1, PDE4DIP, DDX21, CMTM6, COL9A3, RBM34, KLF10, GADD45B, CDH2, GPM6B, TNNC1,
ANXA6, ATP6V0E1, DLC1, MT1M, IL6ST, SEMA3C, CCL2, WNT5A, CYP1B1, FOXD1, GNAS, SIK3, SEC22B, CCND2, STAT1, ZNF329, ENPP2, RCAN1, NRIP1, LEF1, ITGBL1, ZNF586, LTBP1, UBE2E1, SHQ1,
SLC26A2, LRP4, ADD3, MSX1, APLP2, SFPQ, WASF3, SFTPA2, G3BP1, RTN2, SLIT2, CLU, TENT5C, ACLY, PDXK, LAMC1, PITRM1, SERPINE1, SERPINA1, LEPR, ANKRD10, PRKAR1A, HEBP1, IFITM1, TBX2,
SFTPB, BPGM, TARP, SLC7A1, APOLD1, NPR3, CD52, DMBT1, AIMP2, EMP1, AKR1C1, MAP1B, CPD, RPS11, SIRT3, GSTM3, PENK, PCOLCE, AMFR, NAMPT, ARAP2, CTSZ, NNMT, DNAJB2

Down-regulated or lower (163):
ASPN, FANCI, FLRT2, PCK1, LAMP2, CASK, AKR1B10, GALC, DFFB, PDP1, PMM2, C1orf115, PBK, ZWINT, KRT23, TFF1, ACKR3, ECT2, MKI67, TNFRSF21, GATA3, CITED2, TACSTD2, BIRC5, CLEC2B,
CXCL12, RBP1, ALOX5, MFSD12, GPRC5B, DTL, A2M, TRIM24, HOXD1, CENPE, DDX3Y, PEG10, RAPGEF5, NR2F2, CA2, HHEX, BCHE, SERPINF1, PRKAR2B, AZGP1, TFAP2B, TSPAN12, ABLIM1, AURKB, RFC5,
CEP55, NDRG2, CCL20, ATXN1, LYVE1, S100A12, INSR, RELN, CDH3, NR2F1, CCDC85B, KIF11, FYB1, CD163, MEIS2, KDM5D, SPARCL1, FABP4, RBM47, SHTN1, CD36, SYT1, MCM7, SH3BGRL, COQ8A,
RNASE4, MAD2L1, FILIP1L, UBE2C, CKS1B, ALDH2, ASPM, LOC100505650, ANXA1, ARHGAP29, E2F8, WT1, MOAP1, S100A9, GATA6, RAD54B, SCGB2A1, CERK, GRB7, APOD, RNF167, CXCL1, STXBP2, S100A8, HBB,
PLAU, NOX4, CCN2, F11R, TMEM45A, BUB1, SAT1, KLK6, HLA-DQA1, RGCC, CENPF, FMO1, SNX7, UBQLN2, ALOX5AP, RRM2, S100A7, PCLAF, RNASE1, IGL, DNAJB6, GASK1B, MFAP5, TOP2A, TTK,
HMG20B, CD200, THAP11, GMNN, NMU, ADAM9, CENPU, KLK8, KLK10, RAD51AP1, H4C3, EZR, TNFSF10, TCEAL9, ARNT2, ALDH1A1, CPE, LTF, CDK1, HACD3, NPY1R, FCGR2B, ST3GAL6, LIG1, PTPRO,
NUSAP1, GINS1, RGS5, ADM, CRABP2, MKNK1, CCNA2, MELK, F2RL1, LPAR6, CENPA, DHRS7, EPB41L4B
